Organism: Mus musculus
Source: Enrichr library HDSigDB Mouse 2021
Set type: gene signatures collected for Huntington's disease research
Resource: https://www.hdinhd.org/

Genes (97):
- Arl6ip1 (ADP-ribosylation factor-like 6 interacting protein 1)
- Pygb (brain glycogen phosphorylase)
- Kpna2 (karyopherin subunit alpha 2)
- Rps13 (ribosomal protein S13)
- Nr0b1 (nuclear receptor subfamily 0, group B, member 1)
- Mob1b (MOB kinase activator 1B)
- Nefl (neurofilament, light polypeptide)
- Epop (elongin BC and polycomb repressive complex 2 associated protein)
- Rpe (ribulose-5-phosphate-3-epimerase)
- Rpl3 (ribosomal protein L3)
- Ulbp1 (UL16 binding protein 1)
- Slc12a2 (solute carrier family 12, member 2)
- Myo7a (myosin VIIA)
- Rgs9 (regulator of G-protein signaling 9)
- Tbc1d13 (TBC1 domain family, member 13)
- Rrbp1 (ribosome binding protein 1)
- Tex264 (testis expressed gene 264 ER-phagy receptor)
- Grb10 (growth factor receptor bound protein 10)
- Grsf1 (G-rich RNA sequence binding factor 1)
- Mbnl1 (muscleblind like splicing regulator 1)
- Crisp4 (cysteine-rich secretory protein 4)
- Nomo1 (nodal modulator 1)
- Niban1 (niban apoptosis regulator 1)
- Cdx1 (caudal type homeobox 1)
- Lama1 (laminin, alpha 1)
- Rpl29 (ribosomal protein L29)
- Clmp (CXADR-like membrane protein)
- Laptm5 (lysosomal-associated protein transmembrane 5)
- Tex15 (testis expressed gene 15 meiosis and synapsis associated)
- Rplp0 (ribosomal protein lateral stalk subunit P0)
- Dnajc3 (DnaJ heat shock protein family (Hsp40) member C3)
- Hspb8 (heat shock protein family B (small) member 8)
- Galnt6 (polypeptide N-acetylgalactosaminyltransferase 6)
- Btg3 (BTG anti-proliferation factor 3)
- Lamc1 (laminin, gamma 1)
- Asb1 (ankyrin repeat and SOCS box-containing 1)
- Uggt2 (UDP-glucose glycoprotein glucosyltransferase 2)
- Hspa8 (heat shock protein family A (Hsp70) member 8)
- Fam25a (family with sequence similarity 25, member A)
- Ceacam20 (CEA cell adhesion molecule 20)
- Elf3 (E74-like factor 3)
- Plekhb2 (pleckstrin homology domain containing B2)
- Peg3 (paternally expressed 3)
- Rnps1 (RNA binding protein with serine rich domain 1)
- Mapt (microtubule-associated protein tau)
- Rps2 (ribosomal protein S2)
- Dmgdh (dimethylglycine dehydrogenase precursor)
- Ccdc141 (coiled-coil domain containing 141)
- Pim1 (Pim1, proto-oncogene, serine/threonine kinase)
- Trpm1 (transient receptor potential cation channel, subfamily M, member 1)
- Tgds (TDP-glucose 4,6-dehydratase)
- H3c14 (H3 clustered histone 14)
- Flnb (filamin, beta)
- Sh3bp4 (SH3-domain binding protein 4)
- Syngr2 (synaptogyrin 2)
- B3glct (beta-3-glucosyltransferase)
- Tdg (thymine DNA glycosylase)
- H2bc15 (H2B clustered histone 15)
- Relb (Relb proto-oncogene, NFKB subunit)
- Kirrel2 (kirre like nephrin family adhesion molecule 2)
- Hmga1 (high mobility group AT-hook 1)
- Ubd (ubiquitin D)
- S100a13 (S100 calcium binding protein A13)
- Serinc3 (serine incorporator 3)
- Gpa33 (glycoprotein A33 transmembrane)
- H2bc14 (H2B clustered histone 14)
- Sdc2 (syndecan 2)
- Pmaip1 (phorbol-12-myristate-13-acetate-induced protein 1)
- Rpl34 (ribosomal protein L34)
- Zic5 (zinc finger protein of the cerebellum 5)
- Tmem132c (transmembrane protein 132C)
- Swt1 (SWT1 RNA endoribonuclease homolog (S. cerevisiae))
- Alg13 (asparagine-linked glycosylation 13)
- Ttn (titin)
- Napa (N-ethylmaleimide sensitive fusion protein attachment protein alpha)
- Ntn1 (netrin 1)
- Snrpf (small nuclear ribonucleoprotein polypeptide F)
- Emc10 (ER membrane protein complex subunit 10)
- Cnot8 (CCR4-NOT transcription complex, subunit 8)
- Kat6b (K(lysine) acetyltransferase 6B)
- Gas5 (growth arrest specific 5)
- Cd68 (CD68 antigen)
- mt-Nd3 (NADH dehydrogenase 3, mitochondrial)
- P2rx4 (purinergic receptor P2X, ligand-gated ion channel 4)
- Trub1 (TruB pseudouridine (psi) synthase family member 1)
- Mmrn2 (multimerin 2)
- Aqp3 (aquaporin 3)
- Rps6ka1 (ribosomal protein S6 kinase A1)
- Bcor (BCL6 interacting corepressor)
- Nod1 (nucleotide-binding oligomerization domain containing 1)
- Cep19 (centrosomal protein 19)
- Spp1 (secreted phosphoprotein 1)
- Rras2 (RAS oncogene related 2)
- Atp6v0c (ATPase, H+ transporting, lysosomal V0 subunit C)
- Ahcy (S-adenosylhomocysteine hydrolase)
- Dpysl3 (dihydropyrimidinase-like 3)
- Cyb5r3 (cytochrome b5 reductase 3)

Gene set: Up-regulated Genes In Htt-null mESCs GSE92905
Study: GSE92905
